BRD-K02708799_GSK-1059615_HEPG2_24_h_0.37_um
Homo sapiens, Harmonizome dataset LINCS L1000 CMAP Signatures of Differentially Expressed Genes for Small Molecules

Set type: small molecule perturbation
Association: gene-small molecule associations by differential expression of gene following small molecule perturbation
Measurement: gene expression by L1000 assay

Increased expression (65):
CRYAB LGR5 MAP7 CXCL5 ANKRD36B LRRFIP1 MYH10 HSD17B11 MDK PON3 CD44 ZIC1 RCN1 H2AC6 NR1D2 DST TSPAN8 CST1 AHNAK2 FXYD2 ZSCAN18 ADD3 CTSD GAS1 TXNIP
TBC1D4 NIPSNAP1 CYFIP2 DPYSL2 CRISP3 RNASE4 PKP4 ZBTB18 FOXN3 ERBB3 OSBPL8 FGFR3 CCNG2 ALDH6A1 MARCKSL1 PNMA2 ATP1A2 PDGFC PAN2 NEFL MYO6 GNB5 1060P11.3 HDAC6 TWF2
PDZK1IP1 SRC MARCKS RBP4 UCHL1 ANG LMCD1 TNS3 DNPH1 TM4SF1 PYGL RHOBTB1 DKK1 DLK1 RBKS

Decreased expression (71):
SLPI ALDOA GCLM MRPS2 RAD51C TGFBI TFAP2C LAPTM5 MT1F LAMA4 PLAC8 MECOM TFRC KRT14 COL1A2 NPM3 HSPB8 COL4A6 IFI27 PGAM1 STK17A HOPX AKR1B10 NR2F2 GALNT3
PTHLH PRPF4 ENTPD1 BNIP3 PAICS CA12 NRIP1 IGKC PLIN2 IGL CXCL9 TPPP3 IGKV4-1 ODC1 GRWD1 CDC42 GPI ALOX5 IGKV1-5 IGFBP5 PMM2 CCNE2 S100A10 RAD23B IGHM
PEX11A UGCG CD53 MBOAT7 IGLJ3 GLIPR1 SERPINE1 SERHL2 KRT17 DHRS2 ID3 FAM162A CA2 KLK11 CADM1 RGS5 FTH1 LYN TMEM158 JCHAIN GJA1
